Organism: Homo sapiens
Source: Harmonizome dataset CM4AI KOLF21J CRISPRi Gene Perturbation Atlas
Set type: gene perturbation
Association: gene-gene perturbation associations by differential expression of gene A following perturbation of gene B
Measurement: gene expression by RNA-seq

Increased expression (227):
SPINK2, IP6K3, HEY1, STX19, FMO1, SHBG, TGM1, FRMPD1, EXOC3L1, GCKR, PPP1R14C, TNIP3, TUBA3D, NFAM1, ZNF99, NIPSNAP3B, BOLL, RBM11, CTSS, MOG, PODNL1, CFAP73, WNT4, WFDC11, CABCOCO1,
GPATCH3, ZNF467, XCL1, RAF1, SCNN1G, MEI1, LILRB3, SQSTM1, BSND, GAD1, TPPP, TNFRSF6B, MGAM2, MPP4, HGF, ADTRP, DIRAS2, TNFSF10, GMFG, ERMARD, MOGAT3, MYO1A, STAP1, BCHE, OXT,
OC90, NRXN1, PCDH8, MYCT1, GIMAP4, GSTT2, SP9, GADL1, ABCG4, ANKS3, CYP27B1, LATS1, SLC46A2, SPATA31H1, CCER2, TRPC7, JADE2, APOBEC3H, CYP2C9, GTF2I, IFIT1B, C15orf62, SYT15, C9orf78, ROPN1L,
USP4, LITAFD, MAP3K4-AS1, LOC128125822, H3C13, H4C11, TMEM272, WDR97, JAML, DEPP1, LRRN4CL, TIMM23B, COX8A, NTRK1, SBK3, CFHR3, UPK3A, SLC2A4RG, STKLD1, AGTR1, LY86, NYAP2, NRN1, SLC22A16, NKX3-1,
CCR9, CFAP45, SLC45A2, PGC, TMEM235, MEOX1, LIX1, THPO, PCDHB13, ZNF503, BOLA2, ZNF479, ALDH3B1, MAB21L2, COX6A2, ENTPD8, NUPR1, LYL1, BCO1, CHI3L2, TIPE2, SLC45A1, SNURF, FAM177B, PHOSPHO1,
PCDHGB5, ZNF541, TMEM161B, TCEANC, ANKRD65, GLOD5, NOX1, SCML4, GOLGA6B, FBXO40, CYP27A1, SLC36A3, CTRB1, GPC5, IGIP, TSPAN16, KCNA4, MEPE, ADAM18, DKK1, EVI2A, KDM1B, OCA2, NCR3, SPATA9,
ZC3H11D, CALR3, BEAN1, EPHA5, RBM24, ANKRD53, B4GALNT1, CRHBP, OR5B2, PHACTR3, TCF21, PADI6, RAD1, NEUROD2, MMP3, SGK2, LYZL4, CHRM4, NRGN, TMEM52B, LOXL4, GALNT9, XCR1, TGM2, GPRC5D,
ATP1B3, SERPINC1, THEM5, TMEM45B, PRAP1, PITX2, PXT1, PRSS50, TOPAZ1, ALDH8A1, RNASE6, CALML5, RANBP3L, CSF3R, NUTM2D, CMPK2, POTEI, SUGP2, SLC30A10, AACS, GPC2, TNFRSF12A, ACAD9, FOXO3, PTTG1IP,
GSTM2, CBLB, REEP1, TSPAN10, ASPH, IVNS1ABP, POLDIP2, SPRED1, ZDHHC2, MRPS28, SNX5, XRCC2, STX3, GEMIN4, DGKH, XKR8, THOC2, MYH14, MRPS33, GSK3B, ECT2, NAE1, SLC16A7, VEPH1, SHISA9,
C8orf88, AP3S2

Decreased expression (103):
- FAM47E (family with sequence similarity 47 member E)
- DPP6 (dipeptidyl peptidase like 6)
- AKR1C3 (aldo-keto reductase family 1 member C3)
- SLC6A3 (solute carrier family 6 member 3)
- SGPP2 (sphingosine-1-phosphate phosphatase 2)
- MAPRE3 (microtubule associated protein RP/EB family member 3)
- TRAM2 (translocation associated membrane protein 2)
- HPGD (15-hydroxyprostaglandin dehydrogenase)
- CBY3 (chibby family member 3)
- CCDC33 (coiled-coil domain containing 33)
- DRC3 (dynein regulatory complex subunit 3)
- PNOC (prepronociceptin)
- NPIPA2 (nuclear pore complex interacting protein family member A2)
- MMP26 (matrix metallopeptidase 26)
- TMC8 (transmembrane channel like 8)
- ATP1A4 (ATPase Na+/K+ transporting subunit alpha 4)
- AIPL1 (AIP like 1 HSP90 co-chaperone)
- DNAH11 (dynein axonemal heavy chain 11)
- TSHR (thyroid stimulating hormone receptor)
- NFE2L3 (NFE2 like bZIP transcription factor 3)
- CD96 (CD96 molecule)
- VPS4A (vacuolar protein sorting 4 homolog A)
- LOC124906010 (uncharacterized LOC124906010)
- SHISAL2A (shisa like 2A)
- FNDC11 (fibronectin type III domain containing 11)
- PLN (phospholamban)
- SLC1A2 (solute carrier family 1 member 2)
- DECR2 (2,4-dienoyl-CoA reductase 2)
- RASD1 (ras related dexamethasone induced 1)
- MYOCD (myocardin)
- CHEK2 (checkpoint kinase 2)
- GLIPR1L2 (GLIPR1 like 2)
- TMEM179 (transmembrane protein 179)
- TAGLN2 (transgelin 2)
- VAT1 (vesicle amine transport 1)
- HEMK1 (HemK methyltransferase 1, mitochondrial release factors N(5)-glutamine)
- ZBTB16 (zinc finger and BTB domain containing 16)
- POMC (proopiomelanocortin)
- RMP24 (ribonuclease MRP subunit p24)
- SMARCB1 (SWI/SNF related BAF chromatin remodeling complex subunit B1)
- MT1M (metallothionein 1M)
- CLPSL1 (colipase like 1)
- P2RX3 (purinergic receptor P2X 3)
- ADIRF (adipogenesis regulatory factor)
- ZEB1 (zinc finger E-box binding homeobox 1)
- IER5L (immediate early response 5 like)
- TMEM139 (transmembrane protein 139)
- AQP3 (aquaporin 3 (Gill blood group))
- EGR1 (early growth response 1)
- NOS3 (nitric oxide synthase 3)
- NBPF9 (NBPF member 9)
- IQCC (IQ motif containing C)
- MAP1A (microtubule associated protein 1A)
- ACBD6 (acyl-CoA binding domain containing 6)
- VPS35 (VPS35 retromer complex component)
- SHANK1 (SH3 and multiple ankyrin repeat domains 1)
- FAIM2 (Fas apoptotic inhibitory molecule 2)
- KRTCAP2 (keratinocyte associated protein 2)
- SNTN (sentan, cilia apical structure protein)
- SULT2B1 (sulfotransferase family 2B member 1)
- KCNK13 (potassium two pore domain channel subfamily K member 13)
- CMTM3 (CKLF like MARVEL transmembrane domain containing 3)
- MTRFR (mitochondrial translation release factor in rescue)
- CKMT1B (creatine kinase, mitochondrial 1B)
- TRIM28 (tripartite motif containing 28)
- SGIP1 (SH3GL interacting endocytic adaptor 1)
- RLIG1 (RNA 5'-phosphate and 3'-OH ligase 1)
- SMIM1 (small integral membrane protein 1 (Vel blood group))
- FRAT1 (FRAT regulator of Wnt signaling pathway 1)
- SBK2 (SH3 domain binding kinase family member 2)
- ZNF709 (zinc finger protein 709)
- EXT2 (exostosin glycosyltransferase 2)
- KIF3B (kinesin family member 3B)
- MED27 (mediator complex subunit 27)
- KREMEN2 (kringle containing transmembrane protein 2)
- NCK2 (NCK adaptor protein 2)
- QTRT2 (queuine tRNA-ribosyltransferase accessory subunit 2)
- VPS37C (VPS37C subunit of ESCRT-I)
- PDLIM5 (PDZ and LIM domain 5)
- ATP9A (ATPase phospholipid transporting 9A)
- PRPF18 (pre-mRNA processing factor 18)
- PTEN (phosphatase and tensin homolog)
- TCEANC2 (transcription elongation factor A N-terminal and central domain containing 2)
- CKB (creatine kinase B)
- UMAD1 (UBAP1-MVB12-associated (UMA) domain containing 1)
- PLCG1 (phospholipase C gamma 1)
- ZNF277 (zinc finger protein 277)
- TAGLN3 (transgelin 3)
- MBOAT7 (membrane bound acylglycerophosphatidylinositol O-acyltransferase MBOAT7)
- CACNG5 (calcium voltage-gated channel auxiliary subunit gamma 5)
- TMEM154 (transmembrane protein 154)
- TADA3 (transcriptional adaptor 3)
- DENND5B (DENN domain containing 5B)
- NDUFA8 (NADH:ubiquinone oxidoreductase subunit A8)
- POLR3K (RNA polymerase III subunit K)
- SLC7A1 (solute carrier family 7 member 1)
- LFNG (LFNG O-fucosylpeptide 3-beta-N-acetylglucosaminyltransferase)
- G6PC3 (glucose-6-phosphatase catalytic subunit 3)
- ABHD17C (abhydrolase domain containing 17C, depalmitoylase)
- LRFN5 (leucine rich repeat and fibronectin type III domain containing 5)
- ADGRE2 (adhesion G protein-coupled receptor E2)
- SEMA4G (semaphorin 4G)
- NMT1 (N-myristoyltransferase 1)

Gene set: SKIC2
SKI2 subunit of superkiller complex (NCBI Entrez Gene Database, 6499)
